Organism: Homo sapiens
Source: Enrichr library Gene Perturbations from GEO
Set type: genes differentially expressed after knockdown, knockout, mutation or overexpression of the named gene
Resource: http://www.ncbi.nlm.nih.gov/geo/

Up-regulated or higher (359):
ACP6, ACSL3, ADAR, ADI1, AHSA1, ALDH9A1, ALG6, ALYREF, AP2M1, APEX1, APRT, ARL6IP1, ATP5MC1, ATP5MC2, ATP5MJ, ATP5PD, ATP6V1B2, BIRC5, BLOC1S2, BOLA3, BZW2, C1orf122, C1QBP, CCNB1, CCNG1,
CCT6A, CD81, CDKN1B, CDKN2A, CGA, CHCHD1, CKAP2, CKS1B, CKS2, COX16, COX5B, COX6A1, COX7B, COX8A, COXFA4, CS, CSE1L, CSRP2, CUTA, CYBA, CYCS, DAZAP1, DCTN3, DCTPP1, DCXR,
DDX46, DDX5, DEGS1, DEK, DHCR24, DHFR, DLX2, DNAJA1, DNMT1, DPYSL2, DSTN, DTL, DYNLL1, DYNLT1, EBPL, ECHS1, EIF1AX, EIF2B1, EIF2S3, EIF3E, EIF3G, EIF3K, EIF4A2, EIF4A3, EPHX1,
ERH, ESPL1, FADS1, FAM13B, FAM171A1, FANCL, FAU, FBL, FDFT1, FMR1, FOXC1, FOXG1, GATD3, GCN1, GCSHP5, GDE1, GDI2, GET1, GGCT, GLA, GLB1L2, GOLPH3, GPN3, GPX4, GRHPR,
GSTO1, GTF2IP1, H2AZ2, H3-3B, HACD3, HDAC1, HEY1, HIF1A, HIGD1A, HINT1, HLTF, HMGN2, HMGN3, HMMR, HNRNPA0, HNRNPA1P10, HNRNPA2B1, HNRNPA3, HNRNPDL, HNRNPK, HNRNPR, HOXA10, HOXA5, HOXA9, HP1BP3,
HS6ST2, HSD17B10, HSP90B1, HSPA8, HSPD1, HSPE1, ID2, ID2B, IER5, IMP3, IPO7, IRF2BPL, ISCU, KIF11, KIF20A, KLHL15, KTN1, LAPTM4B, LARP1, LCLAT1, LDHA, LGALS3BP, LMNB1, LOC728825, LRATD2,
LRRC47, LSM7, LYPLA1, MAGT1, MAT2A, MAT2B, MATR3, MED24, METAP1, MFF, MGME1, MICOS13, MIF, MIR1244-3, MLF2, MRPL15, MRPL22, MRPL36, MRPS2, MRPS35, MT-CO2, MT-ND3, MT-ND4, MT1X, MTCH1,
MTHFD1, MYBL2, MYH10, NAA38, NACA4P, NDC1, NDUFA11, NDUFA12, NDUFB11, NDUFB5, NDUFB8, NDUFB9, NDUFS5, NDUFS6, NEDD8, NEFL, NHP2, NME1, NME1-NME2, NOL11, NOLC1, NONO, NORAD, NPTN, NPTX1,
NUCKS1, NUDT19, OAT, ODC1, OSTC, PABPC4, PARK7, PCBD1, PCNA, PCYOX1, PDIA6, PEBP1, PEG10, PFDN5, PFN1, PFN2, PGRMC1, PHB2, PITPNB, PLP2, PLS3, PM20D2, PMAIP1, PMPCA, PNRC1,
POLE3, POLR2E, POLR2J, PPIF, PPIL3, PPP1CC, PPT1, PRDX1, PRDX2, PRDX4, PRDX6, PRPF19, PRPF8, PRPS2, PSMA2, PSMA4, PSMB3, PSMB4, PSMD10, PTDSS1, PTGES3, PTMA, PTMAP5, PTP4A1, PTP4A2,
PTTG1IP, QARS, RARS1, RBM3, RBM39, RBMX, RBX1, RCC2, RNPS1, RO60, RPL18, RPL21, RPL23, RPL26, RPL29, RPL31, RPL34, RPL35A, RPL38, RPL8, RPLP2, RPS11, RPS14P3, RPS15A, RPS23,
RPS25, RPS27L, RPS29, RPS5, RPS7, RPS9, RPSA, RRP1B, RTN3, RTN4, RUMY4, SCD, SCML1, SCO2, SDCBP, SDE2, SEC11A, SELENOS, SEPTIN2, SET, SF3B1, SLBP, SLC35A5, SNHG1, SNHG16,
SNHG29, SNRPB, SNRPD2, SOD1, SPCS2P4, SPEN, SQLE, SRRM1, SRSF2, SRSF3, SRSF5, SRSF6, SSBP1, SSR2, STARD7, STRA13, TALDO1, TIMCC, TM2D3, TMBIM4, TMEM123, TMEM230, TMEM258, TMEM97, TMSB10,
TMSB4X, TMX2, TOMM20, TRIAP1, TRMT5, TSPAN13, TSPAN3, TSPAN7, TUBB3, TXNDC12, UBA52, UBAC1, UBB, UBE2N, UBL5, UBP1, UHRF1, UNG, UQCRFS1, USP9X, VPS26A, WDR45B, WDR82, XIST, XPO1,
XRCC5, XRCC6, YBX3, YME1L1, YWHAB, YWHAG, ZIC2, ZNF703, ZNHIT1

Down-regulated or lower (241):
CHCHD2, GNAS, NBPF10, OAZ1, RPL19, FTL, NOP10, TUBA1C, ATIC, RPS4X, TIPIN, RPL5, EIF4H, RPL30, ACTB, GTF3C6, POLR1D, FAM50A, RPLP1, KPNA2, RPL12, ANXA1, SERBP1, HSPA1B, LTA4H,
LOC100129361, TIMP1, EEF1A1, PGM1, PSAT1, BLVRB, RTRAF, ANXA2, S100A10, ASS1, NAA20, CD55, TUBB6, DONSON, RPS13, TUBB4B, RPS8, STUB1, PRDX5, VIM, MRPL33, ZFAS1, RPS16, GARS1, RPS26,
PEDS1-UBE2V1, CTDNEP1, RPA3, SRP14, ALAS1, MRPL53, ACLY, SHMT2, BTG3, CPE, TRAPPC1, APOBEC3B, PIGW, ZNF711, MT-ND2, ERP29, TPT1, RPL10A, RNASEK, NBPF14, RPS2, HLA-B, ATF3, SARS1, ATF4,
EIF2B2, RPL36, TRIB3, C15orf61, TUBA1B, IDI1, H1-10, ASCC1, TUBA1A, TRMT112, HSPB1, NELFE, MAD2L2, EMP3, BZW1, H1-0, FHL1, H2AZ1, DDIT4, EEF1A2, TUBG1, SEC13, KRT18, CSNK2B, UCHL1,
MYL6B, CDK16, RPL23A, NBPF15, GDI1, CKB, GNPAT, RAD23A, RPS19, MLLT11, NDUFB1, RHOU, SRSF9, SLC25A3, EEF1B2, UCK2, RPS6, TCEAL3, RCN2, RACK1, DR1, COLEC12, RPL13AP6, RPS15, MID1IP1,
EMG1, EID2, CLU, HSPA1A, RPL23AP7, RPL3, GLRX2, SPC25, ADAMTS1, JUND, LSM6, CETN3, CD63, MTHFD2, SNHG15, SNHG17, CBR1, PKD1P1, H2AC19, BASP1, CTSL, HMOX1, EEF1G, TAF7, NOC3L,
PDLIM1, ATP5MK, RABAC1, MORF4L1, CA2, EIF4EBP1, INPP1, EIF1, PSMD3, TMA7, EPCAM, RPL22L1, DBNDD2, FUNDC1, RPS24, CTNNAL1, CEBPG, ASNS, ATP6AP1, SEPHS2, TBCA, PPIA, RPL35, EIF2S2, UBE2E1,
INTS13, DYNC1I2, ATP1B1, ACTG1, NTMT1, OSBPL9, CRYZ, SF3B5, MARCKSL1, SH3GLB1, RPL37A, CCNH, WAC, GADD45A, NACA, PTENP1, TNFRSF12A, SYAP1, GAPDH, ATP5PF, JUN, HES4, MELK, CLIC1, UBE2S,
GABARAP, BRD2, HLA-C, RBM42, RAB5IF, UFC1, RPS17, HK1, RPL24, SELENOW, DNAJC1, YARS1, TAGLN2, MT-CO1, ENPP2, FTH1, EIF5, RAN, PCGF6, EIF3D, EEF2, SLC3A2, RPL41, BEX3, MORF4,
INSIG1, PSMB5, UCP2, WASH3P, C12orf57, SPPL2A, HMGA1, CEP55, CTH, IGFBP2, PLD3, SLC25A5, LARP6, RBBP7, SNHG6, CYSTM1

Gene list: TRPM7 defectivemutant human GSE23102 sample 2037
Study: GSE23102
